# Cap-Specific Terminal N6-Methylation Ii-Associated GSE122071 1

Organism: Homo sapiens
Source: Enrichr library RNAseq Automatic GEO Signatures Human
Set type: genes differentially expressed between conditions of a GEO RNA-seq study

Up-regulated or higher (250):
ANAPC15, ADGRL3, FGFRL1, NDUFA1, CHMP2A, RPL36A-HNRNPH2, IDH3G, FLOT2, SEPTIN9, LRRC20, TUBA1B, TPI1, SLAIN1, RAC3, PWWP3B, HNRNPDL, PSMA7, MRPS26, MED28, SET, STK11, AC068533.7, TRIM7, COX7C, MGAT1,
MTMR1, RAB35, ELF2, ACTG1, BICC1, FOXP1, HMGB3, BOLA2, MRGBP, ISL1, MRPL12, GLRX5, SUCLG2, MXRA7, WNT3A, SERF2, VIM, EIF3I, PPP1R14B, PWP2, PHF5A, PRKG2, MAZ, CPS1, FGFR4,
ATXN7L3B, UGT2B4, GPS1, ATP5MC3, LAPTM4B, INSIG1, NDUFB10, ZNF365, RAB1B, PDCL, FKBP8, CHD3, LETM1, TMEM141, MAPK3, SRSF9, TMSB15A, CBX1, GET1, TK1, ADISSP, SAMD1, PTMS, PDAP1, JSRP1,
CA2, CITED1, PGP, EGLN2, NSDHL, EXOSC7, TFDP1, TNNT1, DNASE1L1, SLX9, NEDD8, WSB2, ALDH1B1, HSPB1, MYL6B, NOP56, H2AZ1, TMTC4, PRMT2, TGIF2-RAB5IF, RPA3, DHCR24, PRMT1, WDR82, NPM1,
SNRPB, RAN, IFI30, NELL2, RND2, MFAP2, PTN, PRMT6, H3-3B, SBF1, CTBP1, MDK, SYBU, TECR, PGAM5, EOLA2, MRPL24, ANKHD1-EIF4EBP3, SYT17, TOMM22, UNC119B, UNC5C, RAP1GDS1, SLC33A2, NUDT4P2,
DNAJC22, AMDHD2, TNNI3, DDRGK1, TUBB6, DHRS4L2, TDRKH, CA11, ID2, EID2, MAGEA6, RIMBP3B, BIRC5, C1orf35, REPIN1, UFSP1, TUBB2B, PSMD10, ZCCHC3, BDH1, SDC1, TMEM250, YWHAH, SIVA1, LA16C-60H5.7,
AKR1B1, GUCY1A1, EIF5A, HSD17B7, ENTPD6, CYB561, U2AF1, PPA2, HNRNPUP1, POLR3H, SNCA, BLOC1S4, DUS1L, GPM6A, NMU, FAH, CHMP1A, DNPH1, SUMO3, PCDH10, CPNE1, UHRF1, BMI1, ARMCX2, SP140L,
PHB1, IDH3B, SLC25A11, ALDH1A2, MIF, ITPRIPL1, PITPNM1, NUP85, SLITRK3, OAZ1, CENPB, TIMM13, EFNB2, ASF1B, LMNB2, NEFL, DTYMK, NUDT4B, SLC37A4, SELENOH, CLPTM1L, FANCG, NPY1R, LSM7, GOLIM4,
KCTD12, ESX1, ALYREF, TM2D3, FAM50B, RRP7A, ERF, IGHVII-30-43, LSS, INA, GCA, EXOC3, PTOV1, BEX3, TBCD, NUDT8, CFDP1, MSMO1, SLC27A3, CTSO, CDR1, RHOB, WDR45B, C19orf53, DKK1,
FAM86EP, PRPS1, NDUFAF3, FKBP1A, GPAA1, PDE9A, SPAG7, UBL4A, LRP2, CCDC71, SMARCB1, SPOCK3, CBX2, SEPTIN5, CALM3, DDN, UBE2G2, GSTP1, FUT9, SNRNP40, EID1, RSAD1, RIBC2, LRRC45, LAMP1

Down-regulated or lower (250):
ABAT, AC007192.4, ACADSB, ACAP2, ACTN4, AFF2, AGO2, AGO4, AHCTF1, AHNAK, AHNAK2, AIFM2, AKAP11, ALDH1L2, ANKHD1, ANKRD36, ANKRD36C, ANO5, AP000769.1, ARHGEF2, ARSJ, ATP13A3, BAG3, BARX1, BLTP3A,
BRAF, BSN, BUD31, C12orf56, CASP8, CCDC136, CCDC14, CDH11, CDH4, CDK1, CDKN1A, CELSR2, CEP170B, CEP85L, CH17-64J14.4, CHPF, CLCN4, CLIC4, CPD, CPLANE1, CPPED1, CTC-359D24.3, CTR9, CUL2, CYLD,
DCUN1D1, DDR2, DENND2C, DENND4A, DIAPH1, DMXL2, DNAJB4, DSCR8, DTX3, DTX4, EDA2R, EFR3A, EIF4EBP1, EIF4EBP3, ERO1B, FAM78A, FAS, FBXL16, FBXL7, FLRT2, FOXO4, FOXRED2, FRG2, FRMPD4, FTH1,
FTH1P15, FZD10, GCC2, GCLM, GDAP1L1, GFPT1, GOLGA6L5P, HAS2, HECTD4, HLTF, HSPA12A, HSPH1, IFI16, IFT46, IL13RA2, INPP5F, INSR, IQCB1, ITSN2, JCAD, KAT2B, KCNQ3, KIF1B, KIF3A, KLHL24,
KMT2D, KNL1, LGALS3BP, LIMD1, LNPEP, LONRF2, LRATD2, MAGEA3, ME1, MEGF9, MGMT, MIA3, MIMS2, MKLN1, MT-ATP8, MT-ND2, MT-ND4, MT-ND4L, MT-ND5, MT-ND6, MTMR6, MYO18A, MYO1D, MYO5A, MYO6,
MYO9A, NELL1, NF1, NFAT5, NOL9, NPIPB9, NUPR1, OSBPL6, PARP4, PCDH19, PCDHGC3, PCOLCE, PDCD4, PEAK1, PEX5L, PHLDA3, PIBF1, PIK3CA, PLP2, PLPP7, PNPLA4, POLH, PPP4R4, PREPL, PTP4A1,
PTPN14, RAB38, RALGAPA1, RFLNA, RIOX1, RP11-603J24.9, RPS27L, RYR2, SAT1, SCG2, SELENOP, SENP2, SGCE, SH3KBP1, SHROOM2, SKI, SLC16A2, SLC25A33, SLC7A11, SMG1P5, SMTN, SNX19, SNX30, SOS1, SPIN4,
SPTAN1, STK17A, SYT9, SYTL5, TCIM, TDRD5, TET3, TMEM178B, TMEM47, TOP2A, TRIB2, TSPYL2, TTC14, TTC39B, UBASH3B, UBE4A, UBR4, USP11, USP34, UTRN, VPS13B, VPS13D, WDR26, WNK1, WWC3,
XAGE1A, XAGE1B, XPO4, XYLT1, ZDBF2, ZFC3H1, ZIK1, ZMAT3, ZMPSTE24, ZMYND8, ZNF136, ZNF181, ZNF229, ZNF300, ZNF329, ZNF345, ZNF37A, ZNF382, ZNF433, ZNF468, ZNF471, ZNF492, ZNF493, ZNF525, ZNF529,
ZNF544, ZNF566, ZNF568, ZNF569, ZNF570, ZNF585B, ZNF595, ZNF605, ZNF625, ZNF625-ZNF20, ZNF66, ZNF700, ZNF701, ZNF709, ZNF711, ZNF736, ZNF738, ZNF790, ZNF793, ZNF829, ZNF83, ZNF85, ZNF875, ZNF91, ZYX

Study: GSE122071
